# BB-77-IG67_10uM

Organism: Homo sapiens
Source: Harmonizome dataset NIBR DRUG-seq U2OS MoA Box Gene Expression Profiles
Set type: drug perturbation
Association: gene-drug perturbation associations by differential expression of gene following drug perturbation
Measurement: gene expression by RNA-seq

Dose=10uM, 1-(5-chloro-6-methoxypyridin-3-yl)-3-[6-cyano-4-[(3S)-3-methylmorpholin-4-yl]quinolin-3-yl]urea (Novartis, 162676061)

Increased expression (8):
- MYL6 (myosin light chain 6)
- TIMM8B (translocase of inner mitochondrial membrane 8 homolog B)
- APRT (adenine phosphoribosyltransferase)
- RPL34 (ribosomal protein L34)
- COX7C (cytochrome c oxidase subunit 7C)
- VRK1 (VRK serine/threonine kinase 1)
- MRPL33 (mitochondrial ribosomal protein L33)
- RPS17 (ribosomal protein S17)

Decreased expression (4):
- OSGIN1 (oxidative stress induced growth inhibitor 1)
- HS1BP3 (HCLS1 binding protein 3)
- JPT1 (Jupiter microtubule associated homolog 1)
- REEP2 (receptor accessory protein 2)

Link: https://pubchem.ncbi.nlm.nih.gov/compound/162676061
